GPRC6A knockdown 96h A375
Homo sapiens, Enrichr library L1000 Kinase and GPCR Perturbations

Set type: genes differentially expressed after knockdown, knockout, mutation or overexpression of the named gene
Resource: https://clue.io/

Up-regulated or higher (300):
PUS3, TRMT61A, PCDHGA3, LMX1B, RTRAF, KIAA0586, MYG1, TM2D1, EEF1AKMT2, U2SURP, REST, TSPAN8, SLC37A4, BRCC3, RRP9, MED6, PCDHB13, PRKAG2, DTWD1, MEF2A, SETD4, ABL1, METTL8, ADNP, ZW10,
RPL13A, RAB3GAP1, FAM153A, KIAA1614, INTS7, TMED1, PTCD1, FIBP, SNIP1, ATG14, REN, ATP5MG, CSTF3, DLK2, HS3ST1, LOC100507284, DCUN1D1, SLC20A2, SLC16A7, LOC155060, PEX10, EXOSC7, MASP1, CEBPA, ZNF614,
SH3GL3, MYBBP1A, DNAAF5, IBTK, MED23, PTBP1, TFG, DIABLO, PMS2P3, LOC100288594, FAM182A, KIFC3, LOC100507009, IGHA1, SNAPC3, FGF2, C22orf31, SFSWAP, MNX1, LOC100131510, RPL37A, KCNJ14, KIR3DX1, RPS10, OTUD3,
MLLT10, MTNR1A, MSL3, C12orf43, GPR88, TAS2R10, ISOC2, B9D2, DIMT1, POU3F2, JAKMIP2, CCR7, ZNF143, SHOX2, SPN, MBNL3, ST6GALNAC2, DAG1, SNRK, LRRC40, RABL6, ZNF692, DRICH1, RPSA, TRPM2,
RPL32, TEX28, ABCD4, RXRB, COQ8A, GIN1, TMEM120B, LSM7, ENOSF1, MAP2K2, TEC, ICAM3, MNAT1, MPPE1, ZNF816, RMND1, ADGRG3, RAD50, SLC5A7, GJA3, BRCA1, AASS, C1orf35, ARL6IP4, DSPP,
PAK6, GALNT3, UTP20, SIRT1, IFITM3, HDC, BMPR1A, RGSL1, KRT33B, RPP30, ERCC2, CDH4, PITX1, RPL39, USE1, ZNF701, DDX10, RBBP6, IFT20, RHOV, DYNLRB1, SET, PTGS2, HIGD1A, SLC16A3,
CCT8, CYTH4, BEST1, GLRB, PHB1, TTC21B, MRPL49, RFX2, NRIP2, MKRN2, MED7, TARS2, SLC25A10, CHN1, HESX1, HACL2, CRAT, PLAC4, TMBIM1, SLC2A8, WDR4, TWNK, BCKDHB, DYRK1B, SLC39A9,
EFR3B, CNBP, EXOG, GTF2H5, RAP1GAP, CTAGE1, CR1, ADSL, COPS7A, EEF1A1, POU3F1, SRP19, INTS5, XYLB, CLCN2, CASP2, RPL36AL, IL36G, DGCR5, CTLA4, PMS1, SLC50A1, TCFL5, PNN, DALRD3,
AIRIM, SULT2B1, HEATR3, CSNK1G1, EGFR, CYP2D6, PPARD, ZNF747, PHGDH, CIZ1, EIF4E2, CZIB, PRPF18, NIP7, RPL19, GEMIN2, SFRP5, TRPM3, EIF2B2, PLCB3, DNAH3, MVK, RWDD2A, TUBA1B, ZFP64,
VPS37A, TNPO3, CHRNB1, EIF2S3, ERCC5, PPP4R3A, SEC63, MYO1C, NUP88, PDCD2, TFAP4, NUP54, RHPN1-AS1, PCYT2, CEP43, ULK4, TASL, ZCCHC4, METTL2B, TATDN2, HNRNPH3, ZBTB24, GNG7, ANAPC10, CCT8L2,
RPS23, PIGB, C2CD2, FAM182B, COX6A1, UTF1, ZNF839, ARNT, WDR74, RPS3A, SCAND2P, CTSG, CDK13, MAP1A, RREB1, NDST3, TOB2, RWDD2B, CASP4, HAAO, RBP3, GOLGA1, CDK7, KDELR2, SKIC8,
STIMATE, UCN, CENPO, COX15, TIA1, MIIP, KCNG1, EIF4A2, TAF6L, GET1, CXCL2, FUT7, MDM4, OSBPL7, GCFC2, PKD2L1, KHDC4, TFCP2L1, TMEM184C, HRH2, UQCC1, HSPA14, SNX29, AIMP1, PPIA

Down-regulated or lower (300):
ABCC9, ACOXL, ACVR2A, ADAM12, AFF4, AGBL3, AIFM1, AMOT, AMPD3, ANKH, APBB1, APOBR, ARNT2, ARSB, ASCL2, B3GALT1, BICDL1, BRS3, CASQ1, CC2D1A, CCAR2, CCND3, CCR9, CCSER2, CD28,
CD2AP, CDKL5, CDKN1A, CELA3B, CEP41, CLIC5, CLK3, CLSPN, CNGB1, CNKSR1, CNOT3, CPT1A, CRHR2, CRX, CRYAB, CS, CTCF, CYP2A7P1, CYP4F11, DAZAP2, DDX1, DELEC1, DHRS12, DLD, DLG3,
DNAJA3, DOCK9, DOT1L, DUSP21, DYRK2, EFNA2, EFS, EHF, EIF4G3, ENTREP2, EPB41L4A-DT, EPS8L3, ERAP1, ERN1, FABP2, FAM110D, FBXO21, FGD2, FILIP1L, FOXB1, FOXE3, FSCN2, GALNT8, GCM2, GDAP2,
GJA9, GLRA1, GP2, GP5, GPR107, GPR68, GRID2, GRIN2B, GSC2, GTF2F1, GUCA2B, GUCY2C, GUSBP11, HCG4, HCRTR1, HCRTR2, HECA, HMCES, HNRNPA3P1, HOXB7, HOXD1, HTR1E, HTR7P1, ICAM5, ID2B,
IDS, IFNA1, IFNA14, IFNA8, IFNAR1, IFT70A, IGH, IGKV1D-8, IGLV6-57, ILKAP, INS, INSL4, IQCK, ITGB5, JAG1, JAK3, JPH2, JPH3, KCNH1, KCNH6, KDM6B, KIF25-AS1, KIR2DL3, KLHDC2, KLK13,
KLRF1, KLRG1, KRT32, LAMB4, LCMT1, LHFPL2, LIN28A, LOC100093698, LOC100127886, LOC257152, LOC57399, LRRC8B, M6PR, MAN1A2, MAP6D1, MIA2, MID2, MILR1, MIP, MKLN1, MLL4, MLNR, MMP2, MMP27, MPP2,
MSH4, MTMR12, MYCNOS, MYOM2, MYOZ2, NDUFS2, NPAP1, NPY2R, NRXN1, NVL, OCM2, OGFR, OPRK1, OPRM1, OR10J1, OR2F2, OR2W1, OR3A1, OR3A2, OVOL2, PAPOLB, PARVA, PAX4, PBOV1, PCDH11X,
PCDHA6, PCDHGB6, PDE12, PGAM2, PGAP4, PGBD5, PHF8, PLEKHH3, PLSCR2, PMF1, PMM2, POGK, POU4F3, PPARGC1A, PQBP1, PRDM10, PRDM16, PRDM9, PREX2, PRKAA1, PRKACA, PRKG1, PRMT2, PRSS50, PSMD7,
PSME3IP1, PTPN21, PTPRJ, PXN, PYGO1, RAB11B, RAB21, RBM8A, RECK, RHBDF2, RHD, ROBO4, RRM2, RXFP3, SAFB2, SAGE1, SALL2, SCG5, SCN8A, SH3TC1, SHISAL1, SIGLEC8, SLC19A3, SLC25A30, SLC27A6,
SLC35D2, SLC49A3, SLC4A10, SLC4A3, SLC52A1, SLC5A1, SLC5A4, SLC9A2, SLCO5A1, SMG7, SMG7-AS1, SMIM2, SMPX, SORT1, SPATA31F2P, SPATA6L, SPTA1, SQSTM1, SSX7, ST6GALNAC5, STAU2, TAAR3P, TACR1, TAS2R9, TCF7L1,
TECTA, TEF, TEX13A, THPO, THRB, TIGD6, TIPRL, TLN2, TMC7, TMCC1, TMPRSS3, TNFRSF25, TP53AIP1, TP53I3, TP63, TRAV8-3, TREX2, TRNAU1AP, TRPC4, TRPC5, TRPC7, TSBP1, TSHZ2, TSSK1B, TTC22,
TTC39A, TTYH1, TYRO3, UBE2L6, USP27X, USP47, VENTXP1, VPS16, VPS28, VWF, ZC3HAV1, ZFTRAF1, ZNF10, ZNF132, ZNF155, ZNF235, ZNF337, ZNF355P, ZNF41, ZNF460, ZNF484, ZNF532, ZNF550, ZNF81, ZXDB
